# MCF7_GSK J1_10nM_24h

Organism: Homo sapiens
Source: Harmonizome dataset Sci-Plex Drug Perturbation Signatures
Set type: drug perturbation
Association: gene-drug perturbation associations by differential expression of gene following drug perturbation
Measurement: gene expression by RNA-seq

GSK J1 10nM perturbation in MCF7 cell line at 24h timepoint (Sci-Plex)

Increased expression (500):
IGFBP5, DSPP, RPL37A, TPM4, PAWR, CELSR2, LMBR1, H3-3B, KRT8, ELOF1, NCOA3, CST3, SLC24A3, KRT19, VPS72, FTH1, TSPAN12, RPLP0, BMPR2, UBE2E2, SCUBE2, SETD5, MDM2, USP32, MYO5C,
ELAPOR1, ABHD2, RPL18, AGR2, DSTN, ESR1, APOD, ANKRD17, TRIM37, IQGAP1, YWHAZ, RPS17, STC2, PSMA7, LRP1B, RPS19, DSCAM, NEO1, PACS1, EMP2, JMJD1C, CENPB, PIP5K1A, XBP1, RPL28,
TOB1, CAPNS1, BCAS3, NCKAP5, SULF2, BCL2L1, RPSA, FREM2, MALRD1, GRN, PLEC, CPT1A, COL4A5, TLK2, MYOF, CLASP2, KPNB1, POGZ, CXXC5, RPLP1, LRRFIP1, SAMD8, RPS27, BCAP31, CALM1,
MAML3, CHD4, RERE, CD63, RPS10, TPM1, UGCG, GSK3B, ADIPOR2, SNRPB, RNF115, HS3ST3A1, IRS1, MBTD1, GATAD2B, TRIM33, ASH1L, ESYT2, SMG6, R3HDM1, GLCCI1, ATP2B1, CTSD, RPL18A, TMEM164,
ARIH1, LARS1, CLSTN1, ZBTB7A, SIL1, GRINA, RACK1, PKM, RABEPK, CLDN3, PAFAH1B1, PATJ, SH3D19, NRP1, AHNAK, RPS18, THBS1, ETF1, PTTG1IP, GTF2IRD1, KMT2E, RAB6A, NIBAN2, RABEP1, ANXA4,
DYNC1H1, SAMD12, IQANK1, NR6A1, SLC3A2, CNNM2, PKP4, ACTN4, UBE2H, MAP2K1, PGR, TMTC2, FHIT, SFT2D2, FNBP1, CHD7, H2AC6, COL18A1, SH3BP5, COX6A1, SYNCRIP, MICU1, PABPC1, PIK3CB, PFKP,
ADAMTS19, TGOLN2, RPS6KB1, SCFD1, RASSF8, ITPR2, PTK2, RPS2, RBM3, GPRC5A, RPL19, TPD52, ARSG, PLOD2, PRICKLE2, FOXO1, KRT18, RPN2, PTPRF, TRIM28, RPL29, SUFU, MICALL2, UGDH, LDLR,
TNRC18, SPTSSB, LOC102724023, FXYD3, RPL23A, SEZ6L2, SELENOS, YWHAB, VCP, HDGF, BABAM2, HELZ, MYO1D, RPL3, AFF1, KDM4B, PDIA6, GPC6, STT3B, FBXW11, PPM1L, ATRNL1, URM1, SCAMP2, MTREX,
CCNT2, CHD3, PDXK, ST8SIA4, HS6ST1, TPI1, SCD5, PPP1R13B, OSBPL9, ATXN7, NFATC2, ST6GALNAC2, GLB1, LMF1, ERC2, PLEKHB2, PEBP1, HIVEP3, LTBP1, NIPSNAP1, TMSB10, ATP13A3, PSD3, RPL21, DLG5,
RPS3A, MBOAT1, COX5B, EIF2AK2, FAM120AOS, EIF3E, PFKFB3, ANKRD46, CLIC4, DPY19L3, TLE5, TMEM245, MARK3, TACC2, LRPPRC, SNX29, ECPAS, JMY, APRT, RRP1B, LARP1, PUS7, FLNA, TMEM223, CLINT1,
ZNRF1, SLC20A2, ACTN1, ATRN, RABGAP1, ARHGEF3, CTNNA3, STX6, CALR, VPS13C, TDP1, UBE2G2, SUPT6H, WEE1, SSH1, RBM14-RBM4, TSG101, TMEM150C, FBXW7, RPL23, HLA-E, SGMS1, ITGB4, L2HGDH, FEZ2,
FBL, KHDC4, S100A11, PDLIM7, CALM2, CCND3, STK38L, RPS15A, KIAA0319L, CLCN4, OSBPL8, CTSA, ITGA3, SURF4, ZCCHC7, WDFY3, RAB31, TAOK3, PAXBP1, TACC1, CAMSAP2, MAST4, VCL, DEK, SSBP3,
ZNF280C, PPP1R9A, GOLGB1, LMBRD1, RBMX, LARP4, ARL6IP5, KIDINS220, WWP2, MYO9A, VMP1, METTL16, RNF13, RRN3, DOCK6, MRPS18B, OSBPL10, MSH2, SETD2, NELFCD, GALNT3, MARVELD2, ODF2, CDK5RAP1, PTMS,
PGRMC1, NBPF12, CADM1, MGRN1, ZNF609, DMWD, MAP3K7, HIP1, BAZ1B, MIDEAS, P4HA1, TOGARAM1, WASF2, LGALS12, SEMA4B, PLXND1, TMEM14C, NINJ1, NRCAM, SNTB2, LPP, ASXL1, FAM168A, AURKAIP1, PPP2R5A,
SLC39A9, TADA2A, MYL12A, CAPRIN1, MINDY2, MAP4, PSMD8, RPS20, CSDE1, CLTC, TM7SF3, CCND1, M6PR, SNX24, ADGRG6, ZNF451, MYO16, WDR45, EP300, AGPAT3, GREB1L, INTS2, CEBPZ, GPAA1, TUBA1B,
KIAA0232, IP6K1, RALGAPA2, RAB1B, NR4A1, DNM1, RPS27A, GOLM2, TRPS1, UACA, MAPK1, CDC5L, CERT1, ITGB1, SQSTM1, PAN3, LEPROT, RHOC, ERGIC1, COBLL1, BSG, VPS45, VPS13B, NIPAL2, PHF20,
YWHAG, RPS21, SGCG, OTUD5, PCBP2, ZFYVE1, CNOT1, PRR14L, DIP2B, CA4, DDTL, DCBLD2, KRT80, RUNX1, BOD1, YEATS2, G3BP1, RPS6KA5, TMEM268, KIF5B, ITGB5, PHLDA2, EPHX1, CAND1, CFDP1,
SCARB2, PKN2, IRS2, TMEM123, WDR20, RNF103-CHMP3, SMARCA2, EXOC2, SLC17A5, LYST, PGPEP1, ECHS1, TSEN2, FOXK1, RILPL2, ATP8B1, COX6B1, LAPTM4A, SYPL1, PER2, EIF4A1, SCAF4, NOL8, SYNGR2, CD24,
BICDL1, RBBP8, CASTOR2, RAB3GAP1, ANKLE2, RNF216, KRTAP11-1, VAV2, HIF1A, CREBRF, LARP1B, RNF10, ARF1, CAP1, SCAF1, PLSCR1, PPIL3, ABI2, KCNJ3, BTBD2, EIF3B, BMP2K, ANAPC1, CUL3, RPLP2,
TRPC4AP, PRSS23, NR2F2, MSRA, AREL1, PSMD14, IQCB1, RC3H1, RER1, TCEA2, ERCC3, CTSB, ACOT7, ZCCHC10, NRAS, TPCN1, BLOC1S1, DAND5, LSR, SOAT1, ZFHX3, ORC3, UCK2, GGA3, COPS2

Decreased expression (500):
THSD4, SYNE2, SYTL2, GFRA1, INPP4B, SEMA3C, MSI2, WWOX, RPS6, EVL, NUCKS1, HIPK2, NSMCE2, GAPDH, IMMP2L, MACROD2, GSE1, R3HDM2, HS6ST3, CANX, TOP6BL, PDS5A, ANKRD11, GALNT6, SIPA1L1,
FAM222B, LLGL2, PPDPF, APBB2, CAPZB, AGO2, CHD8, ARID4B, PSMD6, CELF1, RNF213, AGAP1, DTNA, ATXN7L1, GNAS, UBC, ZNF638, SKA2, RHOBTB3, CSNK2A2, GREB1, LRBA, PMEPA1, RPL37, CENPP,
SMG1, BRI3BP, SHANK2, PPP6R3, GRHL2, PFDN4, ZNF217, PTGES2, RBM47, GSPT1, TBL1X, RPS24, GRB2, STK24, ARID1B, CLSTN2, EPB41L5, CDK6, TAF4, PAPSS2, PPP2R5E, BRCA2, QKI, RANBP17, ZMYND8,
TUBD1, NEBL, ATAD2, RNGTT, KYNU, TPX2, LRRC58, VPS53, UBR5, PRRC2B, DAAM1, MARCHF6, HIPK1, ABR, MKLN1, PSMC5, COX6C, TMOD3, PPFIA1, GIPC1, PUM2, TBC1D9, MRPL13, BTBD9, PPM1E,
ARID4A, RPL13A, KHSRP, YWHAE, PARD3, AP2M1, RGS6, TFF1, DLG1, PTGES3, ERBB4, SIPA1L3, PREX1, UBE2D3, UBE2O, DGKH, NFAT5, PRKD2, CBX5, SLC25A29, DNASE1L1, PCDH7, INVS, BIRC6, CYRIB,
TMSB4X, CDK13, TMBIM6, BTRC, PHF21A, MED13L, BPTF, GTF2I, RPS12, DNAJC5, PHF12, LRP10, CSTPP1, CCDC7, SNW1, MNAT1, UBE2R2, NPRL3, UPF2, SMAD3, SLC12A2, ARHGAP11B, CHCHD3, SHROOM3, ZNF518A,
MAP7, VAPB, HMCN1, RAB10, RORA, NRIP1, RNASE1, ZC3HAV1, SF3B3, HUWE1, NECAB1, SOS1, TRIM56, AFAP1, PPA2, ZFAND3, MRTFB, FANCI, AOPEP, GATA3, CCDC57, KIF1B, SOS2, PFKL, STX8,
BCLAF1, TEAD1, COA1, PLEKHA7, RPS14, SYT1, TMCC1, HMGB1, BRK1, ATP5F1B, RAPGEF2, ZMYM5, TBC1D32, SETX, MICU2, SYCP2, RFWD3, CD59, HSP90AB1, VTI1A, MTHFD1L, PXDN, LAMP2, SNX6, SUPT16H,
ILRUN, PSEN1, MTG2, SPPL2A, MAP3K5, NUP205, PRKRIP1, ASAP2, MLLT3, RAB28, SREBF2, MBD5, EDRF1, LGALS3BP, DOCK5, SCAPER, IVD, YTHDC1, TCF25, GNB2, RNF130, PRPF40B, FZR1, HOOK3, SENP5,
TUT7, PPP2R2A, BLTP2, RBM25, KTN1, AP2A1, ACYP2, MIA3, PCYOX1, PDSS2, HNRNPC, UBA1, NCOR1, ABCC5, TOMM20, SNRNP200, EIF2S1, WWC2, TRIP12, NPDC1, SRRM1, DHCR24, SPICE1, DNMBP, DCAKD,
NCKAP1, EIF4B, APPBP2, PIGM, PIEZO1, MYO1B, PCM1, SLCO3A1, RIPK1, HELLS, NCAPG2, PLEKHA6, SLC2A10, TMEM59, TMEM178B, SENP6, ZXDC, ANO6, DHDDS, PI4KA, CTNND2, PPP2R5C, SEC16A, ANKRD36C, MCM7,
ATP11B, DNAJB6, HSP90AA1, CALCR, SDC1, PTBP2, DDX6, NALF1, FANCM, LUC7L3, SPRED2, MLLT10, GGA2, ZNF260, IFI6, S100A14, YAP1, HSPD1, ABTB2, SLC25A25, PTPN11, TICRR, HSPH1, NCAPD2, FARS2,
IMMT, TTF1, FOXK2, AHI1, SOX4, STRBP, CACNA1D, GATAD1, EVPL, MDH2, NQO1, WDHD1, ALCAM, UBE3C, C1orf21, CELSR1, RPS8, C21orf58, TRPM7, RAB11FIP3, PSPC1, MAP4K3, SLF2, TRIM44, EIF4G3,
PCLO, RNF169, TBC1D16, EIF3I, INIP, FASN, TPST1, RPAP2, XPC, SMG7, KANK2, SIN3A, ANKRD26, CRIM1, SMC5, NBEA, VAPA, FASTKD4, KDM6B, WAPL, ASAP1, LRSAM1, SPTLC2, CNOT4, ANO10,
TBL1XR1, KCNK6, PBX1, N4BP1, PLXNA4, RPL31, BCAS1, PPP1R21, ACTG1, MED13, PBX3, CLDN7, ZHX3, EPCAM, NHS, PSMC6, SPTBN2, TFRC, MAN1A2, FGF13, STRN3, VPS35L, RABL6, USP1, USP25,
CCT6A, DMXL2, MAP4K4, RNASEK, ATP8A2, GOLGA3, FRA10AC1, IWS1, NR2C2, PTOV1, DIAPH1, RAP1A, PPP4R3A, NRDC, CCT2, MON2, HAT1, ZNF37A, UVRAG, DENND1B, DENR, BCL2, ITCH, SUMF1, GIGYF2,
ATG7, ZFP64, SRMS, PLXDC2, KMT2C, ASPM, ICA1, TMEM131, COG6, ZNF652, RGS17, NASP, ZNF398, RAPH1, NRG3, DHX15, RIN2, TXNRD3, TRIP11, TAPBP, RBMS1, RASGRP1, RNF168, ANAPC11, IDS,
AKR7A2, PRRC2C, RHPN2, OGT, GPATCH2, ERBIN, SUMO2, XRCC2, TMEM87A, TM9SF4, SMCHD1, KEAP1, EPC2, DNA2, LYPD6B, ROBO1, AUTS2, RAP1B, AKAP13, DCPH1, MARCHF7, MSH6, NSD2, JARID2, SETBP1,
LNPEP, XRCC5, RPL27A, XPO4, CCNY, KDM6A, USP9X, NCKAP5L, ARHGAP24, MYO6, CSE1L, TOP3A, SMIM14, GNPDA1, NAALADL2, VEZF1, TMPRSS4, HOMER2, PBRM1, CAPZA1, LONP1, HCFC1, CAMK2D, MYO1E, CARS1,
AP4S1, AHCTF1, PPM1B, GABPB1, ZCCHC8, RPL35A, MAN2A1, TK1, NOLC1, NSD3, PIP4K2A, ARL3, CDK4, EPG5, PRCC, ZNF594, SEC24C, ACLY, XPR1, REXO2, DEPDC1B, TFG, GAPVD1, ZMYND11, RSRP1
